Isocorydine_NCI-H460
Homo sapiens, Harmonizome dataset Tahoe Therapeutics Tahoe 100M Perturbation Atlas

Isocorydine perturbation in NCI-H460 cell line (Tahoe Therapeutics)

Set type: drug perturbation
Association: gene-drug perturbation associations by differential expression of gene following drug perturbation
Measurement: gene expression by RNA-seq

Increased expression (100):
FN1, CD55, GDA, SPTBN1, PM20D1, ABL2, PITPNC1, CDH13, TNFAIP3, FMNL2, IGFBP3, RASSF8, COL5A2, CD109, HERC4, ADARB2, SMOC1, ZEB2, NR4A1, FTH1, SH3KBP1, AKAP13, NPAS2, LAMC1, TPT1,
AUTS2, NTN4, LRRFIP1, CD44, IGF1R, EEF2, CTBP2, EZR, SMAD2, ENO1, INHBA, NCOR2, ANXA2, FNDC3A, PYGL, BASP1, RPL26, EEF1G, ATP2B1, SPOCK1, NR3C1, SVIL, HLA-B, VIM, FLNB,
CTIF, RAB3B, ATXN1, PDLIM5, MFSD12, RPS8, TBXT, DGKD, PABPC1, RPL13A, SQSTM1, P3H2, COL8A1, SERPINE2, HNRNPA1, EXT1, DCBLD2, FAT1, BMP6, DYNC1H1, TPM3, STC2, DPYSL2, MAFK, GANAB,
CDH11, MAP7, KLF7, ITGA2, HDAC4, IL6, GAPDH, RHOB, SEPTIN9, RPL6, FLNA, IQGAP1, CTSL, SAMD4A, P4HB, LDHA, DNER, MAML3, RAPH1, FAM107B, HSPA8, NEDD4L, RPH3AL, DPP10, EEF1A1

Decreased expression (100):
- PDE4D (phosphodiesterase 4D)
- PTMA (prothymosin alpha)
- EFNA5 (ephrin A5)
- ZC3HAV1 (zinc finger CCCH-type containing, antiviral 1)
- NALF1 (NALCN channel auxiliary factor 1)
- HSPA5 (heat shock protein family A (Hsp70) member 5)
- SEMA3A (semaphorin 3A)
- NRCAM (neuronal cell adhesion molecule)
- ASPH (aspartate beta-hydroxylase)
- RGS2 (regulator of G protein signaling 2)
- RBMS3 (RNA binding motif single stranded interacting protein 3)
- PDE3A (phosphodiesterase 3A)
- NPM1 (nucleophosmin 1)
- MDM2 (MDM2 proto-oncogene)
- RBM39 (RNA binding motif protein 39)
- VCL (vinculin)
- FTL (ferritin light chain)
- TFPI2 (tissue factor pathway inhibitor 2)
- LUC7L3 (LUC7 like 3 pre-mRNA splicing factor)
- CXCL8 (C-X-C motif chemokine ligand 8)
- RPLP1 (ribosomal protein lateral stalk subunit P1)
- PLEKHA5 (pleckstrin homology domain containing A5)
- MYOF (myoferlin)
- RPS24 (ribosomal protein S24)
- ATP1B3 (ATPase Na+/K+ transporting subunit beta 3)
- RPL31 (ribosomal protein L31)
- OGA (O-GlcNAcase)
- NEK7 (NIMA related kinase 7)
- TXNRD1 (thioredoxin reductase 1)
- TMSB10 (thymosin beta 10)
- MFF (mitochondrial fission factor)
- TRA2A (transformer 2 alpha homolog)
- ARID4B (AT-rich interaction domain 4B)
- ITGB1 (integrin subunit beta 1)
- PNISR (PNN interacting serine and arginine rich protein)
- MAP4K4 (mitogen-activated protein kinase kinase kinase kinase 4)
- CSGALNACT1 (chondroitin sulfate N-acetylgalactosaminyltransferase 1)
- FNDC3B (fibronectin type III domain containing 3B)
- NCOA7 (nuclear receptor coactivator 7)
- MORF4L2 (mortality factor 4 like 2)
- GNAS (GNAS complex locus)
- HSP90B1 (heat shock protein 90 beta family member 1)
- HSPD1 (heat shock protein family D (Hsp60) member 1)
- RTN4 (reticulon 4)
- GOLGA4 (golgin A4)
- KMT2C (lysine methyltransferase 2C)
- CRIM1 (cysteine rich transmembrane BMP regulator 1)
- NUCKS1 (nuclear casein kinase and cyclin dependent kinase substrate 1)
- TAF1D (TATA-box binding protein associated factor, RNA polymerase I subunit D)
- NAP1L1 (nucleosome assembly protein 1 like 1)
- EIF1 (eukaryotic translation initiation factor 1)
- PCBP3 (poly(rC) binding protein 3)
- PRKD3 (protein kinase D3)
- MBD5 (methyl-CpG binding domain protein 5)
- BIRC6 (baculoviral IAP repeat containing 6)
- ASH1L (ASH1 like histone lysine methyltransferase)
- ZFAND3 (zinc finger AN1-type containing 3)
- TNPO1 (transportin 1)
- MATR3 (matrin 3)
- VDAC1 (voltage dependent anion channel 1)
- ZFC3H1 (zinc finger C3H1-type containing)
- TAX1BP1 (Tax1 binding protein 1)
- RBM25 (RNA binding motif protein 25)
- KDM6A (lysine demethylase 6A)
- EIF5B (eukaryotic translation initiation factor 5B)
- BCAS3 (BCAS3 microtubule associated cell migration factor)
- ATP5F1B (ATP synthase F1 subunit beta)
- SLC25A37 (solute carrier family 25 member 37)
- SRPK2 (SRSF protein kinase 2)
- ATAD1 (ATPase family AAA domain containing 1)
- SLC25A5 (solute carrier family 25 member 5)
- SEPTIN7 (septin 7)
- AP3B1 (adaptor related protein complex 3 subunit beta 1)
- PDIA6 (protein disulfide isomerase family A member 6)
- TFPI (tissue factor pathway inhibitor)
- DIAPH3 (diaphanous related formin 3)
- ATRX (ATRX chromatin remodeler)
- WDFY2 (WD repeat and FYVE domain containing 2)
- ADGRB3 (adhesion G protein-coupled receptor B3)
- ACBD3 (acyl-CoA binding domain containing 3)
- PLCB4 (phospholipase C beta 4)
- DPYD (dihydropyrimidine dehydrogenase)
- ZC3H11A (zinc finger CCCH-type containing 11A)
- NCKAP5 (NCK associated protein 5)
- TOP2A (DNA topoisomerase II alpha)
- USP9X (ubiquitin specific peptidase 9 X-linked)
- RPS6 (ribosomal protein S6)
- XPO1 (exportin 1)
- ZMYM2 (zinc finger MYM-type containing 2)
- RTN1 (reticulon 1)
- PUM2 (pumilio RNA binding family member 2)
- IFIT2 (interferon induced protein with tetratricopeptide repeats 2)
- SETD5 (SET domain containing 5)
- BZW1 (basic leucine zipper and W2 domains 1)
- SCN3A (sodium voltage-gated channel alpha subunit 3)
- PALLD (palladin, cytoskeletal associated protein)
- USP34 (ubiquitin specific peptidase 34)
- CALM1 (calmodulin 1)
- STARD4 (StAR related lipid transfer domain containing 4)
- PCDH15 (protocadherin related 15)
